# Genes Down-Regulated In PC12 Htt-Q74 Vs PC12 Htt-Q23 Upon 48 H Of Induction PMID28499347

Organism: Mus musculus
Source: Enrichr library HDSigDB Mouse 2021
Set type: gene signatures collected for Huntington's disease research
Resource: https://www.hdinhd.org/

Genes (387):
A3galt2 A4galt Abca7 Abhd2 Abhd5 Abracl Acat1 Actn1 Acy1 Add3 Adm Adora2a Agtr2 Akap11 Ampd3 Ano10 Ap3s1 Apobec2 Apool Arhgef26 Arhgef28 Arhgef3 Arl6ip1 Arnt2 Arsa
Ascl1 Asic1 Asic4 Asl Asphd2 Atcay Atg7 Atp1a1 Atp6v1b2 Aurkb Bcl2l1 Bcl2l11 Bdh1 Bhlhe40 Bmp2 Bmp7 Bmyc Bok Brinp2 Btg2 C1ql1 C2cd4a C2cd4b Cacnb1 Cbln1
Cbx2 Ccdc22 Ccl7 Ccnd1 Ccny Cd9 Cdc25b Cdc6 Cdca7 Cdk18 Cdk6 Cdk8 Cdo1 Cebpb Celf3 Cep41 Cerk Cfap53 Chaf1a Chgb Chrna3 Chrna5 Chrnb4 Chst1 Cilp
Clic1 Clk2 Clmn Clpb Coro1a Cox4i2 Crat Cspp1 Csrnp1 Ctrc Cxcl14 Cxxc1 Cyb561 Cygb Cyth3 Dbh Ddc Ddit4 Desi1 Dgat1 Dgkh Dhx34 Disp2 Dixdc1 Dkk3
Dlg5 Dlk1 Doc2b Dok4 Drc12 Dusp1 Dusp5 E2f1 Egln1 Egln3 Elof1 Emilin1 Eml5 Emp3 Enah Epas1 Epb41l4a Epb41l5 Epha8 Etv4 Fads2 Fam162a Fam163a Fam171a1 Fam20c
Fam222a Fasn Fbxo45 Fem1b Fgf11 Fignl1 Fitm2 Fos Furin G0s2 Gabrb3 Galk1 Galnt10 Galnt14 Galnt3 Galnt6 Galnt9 Gata2 Gch1 Gjb5 Gjd2 Gmppa Gnaq Golga7b Gpr139
Gpr22 Grin2c Grk5 Gse1 Hand1 Hand2 Heatr5a Hes1 Hk2 Hmgcr Hmx1 Hnrnpdl Homer2 Hoxc8 Htra2 Id1 Id3 Ier2 Igsf9 Ikbkb Il20ra Iqgap3 Irf2bpl Irs2 Isyna1
Itga3 Itpk1 Ivd Jund Kcnc4 Kcng2 Kcnk3 Kcnma1 Kcnn3 Kif26a Kif26b Klf10 Klf16 Klhdc10 Knstrn Kpnb1 Krt18 Krt8 Lcn2 Ldlrap1 Lingo1 Litaf Lmbr1 Loxl3 Lpcat2
Lpl Lrrc3 Lrrc42 Ly6d Mab21l1 Maco1 Mageh1 Magix Man1a2 Map3k6 Marchf4 Mbd1 Mcam Mcm3 Mcm6 Mdga1 Mest Mis18a Mmd Mtfp1 Mycn Ngfr Ninj1 Nlgn2 Npy1r
Nrep Nrn1 Nsg1 Nsg2 Nt5dc2 Nuf2 Olfm1 Orc6 Osbpl10 Otub2 P2rx2 P2ry12 Parp3 Parva Pask Patz1 Pcdh1 Pcdha5 Pde3a Pdp1 Pelo Pfkl Pgf Pgm2 Phc2
Phox2a Pi16 Pianp Pkdcc Plcd3 Plekhb1 Plk3 Plxdc1 Plxnd1 Pnoc Pold1 Por Ppfia2 Ppfibp2 Ppp1r13b Ppp1r3b Ppp2r5a Ppp2r5c Prkag2 Prkca Prph Ptbp3 Ptpn18 Ptprr Qrsl1
Rab27a Rai1 Ranbp6 Rara Rasd2 Rassf7 Rbp4 Rcan1 Rcc2 Ret Rgl2 Rgs4 Rheb Rmi2 Rnf217 Rnf34 Rph3al Rras2 Rrh Rsph1 Rspo1 S100a3 Sack1d Scg2 Scn3b
Sctr Scube1 Scx Sdc4 Sdk2 Sec61b Sema4c Serpine1 Sez6 Sez6l Sgpp2 Sgsm2 Sgsm3 Shc1 Shisa2 Sipa1l2 Slc10a4 Slc18a1 Slc26a4 Slc29a1 Slc29a4 Slc2a1 Slc31a1 Slc35d3 Slc37a1
Slco3a1 Slco4a1 Slit3 Smarcd2 Smtn Snap25 Socs3 Sox12 Spdl1 Spem1 Spp2 Spr Sqle Srebf1 Ssbp4 St8sia1 Stac Stc2 Stk32c Syp Syt17 Sytl4 Tagln2 Tbx4 Tdrd5
Tdrkh Tead1 Tesc Th Thra Tjp3 Tk1 Tle2 Tle3 Tln2 Tlx2 Tm4sf1 Tm4sf4 Tmem121 Tmem132e Tmem147 Tmem158 Tmem255b Tmem51 Tmem64 Tpbgl Trim36 Trim47 Trpv2 Tspan1
Tspear Tub Tufm Utp15 Vamp1 Vasn Vav2 Vegfa Zc2hc1a Zfand6 Zfpm1 Zmynd8

Study: PMID:28499347
